MGS1437 Murine quad STAT5ab KO growth hormone treated v untreated GSE14710
Mus musculus, Enrichr library SysMyo Muscle Gene Sets

Study: GSE14710
Set type: genes differentially expressed in disease samples or models against controls
Resource: http://sys-myo.rhcloud.com/

Up-regulated or higher (206):
Srxn1, Socs3, B4galt1, Slc38a2, Foxo1, Slc10a6, Nup210, Csf2rb, Jmjd1c, Osmr, Selp, Dot1l, Sgms2, Zbtb16, Sema7a, Sptbn1, Mt1, Mt3, Ankrd1, Fmo2, Ddx3x, Synm, AI607873, Lncpint, Tet2,
Sertad1, Mir17hg, Myh9, Myc, Lmcd1, P2rx5, Thbd, Rasal2, Pdgfrb, Runx1, Mlh1, Aff1, Rrad, Cry2, Cyb561, Dusp5, Tnfrsf12a, Bcl3, Lrfn4, Cav3, Prodh, Eeig2, Sphk1, H3f3b, Ahnak,
Ackr1, Nfkbia, Itga5, Rhbdl3, AI506816, Tsc22d3, Epm2aip1, Slco5a1, Prom1, Slc7a5, Mid1ip1, Azin1, S100a8, Bmp4, Ankrd33b, Gm13889, Ankrd10, Aqp1, Orai1, Micall1, Adamtsl4, Tmpo, Slc43a3, Sorbs3, Ampd3,
Sox9, Nab2, Cebpd, Uck2, Cdkn1a, Midn, Rcan1, Sgms1, Map3k8, Zbtb20, Hk2, Gadd45a, Lrg1, Rnf144b, Ddit4, Mypn, Nfkbiz, Timp1, Ccnl1, Gch1, Dusp23, Cd14, Pkp4, Syt12, Ptpn1,
Klf5, Rai1, 2900079G21Rik, Sh3bp2, Mcf2l, S100a9, Etl4, Btg2, Pxn, Pfkfb4, Lcn2, Myf6, Slc39a14, Hbegf, Flt1, Mcl1, Mafb, Slc19a2, Mt2, Hspb8, Hmox1, Musk, Wasf2, Ldlr, Flnc,
Noct, Slc30a2, Slc2a1, Rab3gap1, Kdm6b, Junb, Lgals3, Adi1, Plec, Klhl40, Socs2, Slc7a8, Cnksr1, Ca4, Map3k14, Pvr, P2ry2, Chka, C1qtnf9, Klf6, Dusp2, Glul, Galnt15, Esam, Smad1,
Agfg2, Ehd4, Mast2, Tgm2, Tns1, Alpk2, Pdpr, Arrdc3, Rabif, Errfi1, Per2, Filip1, Map3k6, Tiparp, Chd7, Map2k3os, Snrk, Csf2rb2, Zfp36, Mafk, Fry, Phlda1, Fkbp5, Fam107a, Dusp7,
Tnip2, Pik3r1, Neat1, Jak1, Il15ra, Rnf19a, Acer2, Frmd6, Adamts1, Fibin, Adh1, Ankrd9, Egr1, Zfp503, Map2k3, Fgl2, Egr2, Sf3b1, Tgfb2, Plin4, Fosb, Rhbdf1, Ppp1r3c, Obscn, Fzd4,
Mgp, Saa3, Ttn, Txnrd1, Il4ra, Sult1a1
